GSE184892 4 V 3 TREHALOSE HUMAN
Homo sapiens, Enrichr library RummaGEO DrugPerturbations 2025

Study: GSE184892
Set type: genes differentially expressed after treatment with a drug or compound
Resource: https://rummageo.com/

Up-regulated or higher (1394):
HEYL, ZSCAN32, GSAP, CYP7B1, ADAMTS2, CPXM1, ZNF22, OLFML2A, CEP350, RILPL2, U2SURP, ACSL5, CPNE3, RPS27A, NOB1, FASN, C6orf120, NFXL1, C1R, FKBP5, PLTP, PTCHD4, PPP3CA, WASF1, DENND4C,
PID1, HSPA1A, PUS10, RPS12, PSMB8, GASK1B, MTHFSD, ZNF681, IGF2BP2, KLHL5, FLT3LG, CDK5RAP2, TMEM168, RHOBTB3, RPL41, GCH1, COL15A1, HIF1A, IFI44L, MBD4, EGFL6, CYSLTR1, MYC, NCK1, DOK7,
SPDYE21, TP53I11, NEK9, PPM1K, PNRC2, ATP11B, WASF3, RPL26, COL5A3, MMD, PDXK, SUFU, GJD3, MLKL, DISC1, DYNC2H1, HTR2A, OAS3, IDH2, PHF20, MT1X, IDE, FNBP1L, ZRANB1, MAPT,
PHF11, ATP6V1B1, FAM20C, HR, TTC17, SHISA9, EDNRA, HADHB, MAP3K8, IPMK, LCORL, BABAM2, SNX6, LETMD1, MRPS27, NRXN2, RLIG1, GPBP1, NME7, NAGS, ERCC6, PDPN, REPIN1, ZNF354B, VAPA,
ADAMTS12, SPATA6, SCO2, VPS37C, KIF6, PTBP3, CPO, ROBO1, SIN3A, MDM2, DBT, ICE2, RBL2, FBLN1, FSTL3, APBB2, ESCO1, IRAK3, DENND2D, NRDC, PBX2, DBI, SLC26A6, ENTPD1, DPT,
ODR4, TOMM7, ASPA, TNF, MAPK14, CA12, PEX19, RUNX2, PIDD1, ZNF616, ADAMTSL4, PPIF, NR2C1, USP43, CNIH1, ZSCAN12, MPLKIP, LNX1, GOLGA8M, NANOS1, COMMD2, SP3, SLFN12, TANK, UGP2,
EIF2AK2, SMARCD2, PMPCB, PYGO1, RSPO1, SAMTOR, PRP4K, DOCK1, DENND2A, TCTN1, ICOSLG, KCNQ3, CNOT12, MCC, TIGD2, CLIC6, GSDMC, CDKN2A, ANGPT1, DHCR24, PANK1, APOL2, CFB, MMP7, CSNK2A2,
ABCA8, ZNF619, SLC2A10, LAPTM4A, RBMXL1, EPSTI1, DTX3L, SH3RF3, APOL6, CALCOCO2, LGALSL, IFNGR2, MRPL30, TSHZ3, IFIT1, MDM4, SRGAP2B, ITGA1, PTER, MX2, CEP43, RBBP6, CNOT1, CUL3, PLOD2,
BMP4, SERPINF1, COPS2, UST, NRCAM, TIPE3, LATS2, ZNF146, CHST15, ADAM17, POLR1F, PGGHG, ANKRD33B, ZNF219, PIAS1, CCDC68, DPYSL5, ZNF792, HDAC6, APPBP2, IGSF3, KATNAL2, GBP4, ARNT2, CDV3,
CACUL1, NUAK2, ST6GAL1, RPL10A, KLRF1, ADGRA2, AK4, SLC39A8, APLF, ELOA, IL16, KCNC1, XAF1, RNF222, FDPS, TBC1D16, CD74, EPB41L4B, TMEM176A, LUZP1, TMEM204, GPATCH8, MOB1A, KCND3, SERPINB9,
KLHL23, CCDC170, SAMD9, PAPSS1, AEBP1, RPL29, GAS6, ABCA9, HECTD2, IL15RA, CCDC69, ZNF83, ZMAT3, SH3PXD2A, DPP8, TSLIG2, LGALS7B, XG, ZFAND1, OTUD4, ENGASE, QPRT, GSTM3, IFI16, NID1,
CD38, ST8SIA1, GOPC, TFB2M, RPS19, CLSTN3, ATP11C, EEF1G, APOD, AREG, BTN3A3, RAMP1, SNCA, TWIST2, STEAP4, WTAP, MEDAG, SLC13A3, SBF2, CNOT3, HSPA1B, RSBN1L, PPP6C, CD82, LIMA1,
PCNX1, SLC15A3, NDUFV2, GK5, RAPH1, FSTL1, ARMC8, GIMAP2, COL11A1, FYTTD1, MAP3K1, SERPING1, MSH3, GOLGA8A, RRAD, APOF, TAF8, DRAM1, STARD5, DHX36, RAI14, KBTBD3, A4GALT, ZNF510, PRUNE1,
CHURC1, TSLIG3B, LPIN1, CILP2, RAB3D, PAXBP1, TNIP1, CXCL16, CEP57L1, C1orf198, EEF1A1, OGFRL1, OPN3, FNBP4, ZZZ3, SDCBP, PRPF38A, PLEKHA1, WIPI1, TMEM106B, RPL5, RAPSN, CACNB1, FNTA, GUCY1B1,
PHLDB3, B2M, PARP9, PARP8, FGF7, ZNF658, STARD7, HYCC1, AASS, DPYD, SPRY3, SCD, ABCA6, PF4V1, RIPK3, MSANTD4, VGLL3, PGGT1B, ITSN1, SPATS2, WHAMM, INTS7, PSMB9, SPMIP4, PWWP2A,
FAM20A, MINDY4, SPIDR, KDF1, B4GALT1, CLU, ZNF200, LDLRAD3, MAB21L4, PLSCR1, OAS1, EIF3E, CBLL1, CHML, SRPX2, DLST, STAT5A, TRAF1, RBAK-RBAKDN, TMED5, PRDM1, SERPINA3, MAOA, SVEP1, HS3ST6,
NEFM, RIPOR3, SLC1A3, AGFG1, CHN1, CLEC12A, ZNF2, MARCHF10, ZDHHC9, SCN1A, CGGBP1, FASTKD3, ZNF180, CRYBG1, RPL35A, NFKB2, GYG2, ZBTB44, COQ8B, NFKBIE, PIBF1, EVC, ZNF609, USP53, GCC2,
RNF24, TRAF3IP2, CFAP69, SLC22A15, GPHRA, RAB11FIP3, COL4A4, UXT, LYST, WDFY2, MGST1, SLC25A12, NPR1, ZIM3, HIVEP2, EIF3H, THADA, ZFYVE9, YY1AP1, DTNA, OASL, DDX52, LRRC8B, AXIN2, NCOA7,
RPS16, OSMR, STXBP4, BKGD, BARX2, CHEK2, POT1, RFLNA, ALCAM, MTX3, PARP14, PRR16, NR1H3, SORT1, PDLIM1, OR1J4, ZNF383, FBXL4, DPEP1, RPL27A, RGS17, TMEM63A, CHI3L2, FRAT1, ABL1,
NNMT, RPL22, TLR2, RTN4RL2, RPS3A, RPL17-C18orf32, RPS4X, NBPF3, CEMIP, JAGN1, ACSL3, ABHD17C, DYM, ZFP37, MESD, PSMB10, CCDC122, ARRDC4, STAT5B, PML, TXLNG, SLFN11, MMP12, SQOR, EOGT,
LGALS3BP, SCML1, RPL23, CTSC, DMXL2, TCN2, UVRAG, LMCD1, TM4SF1, RALGAPA2, LATS1, ZNF423, EFCAB14, TRIP10, RPS10, TNFRSF14, MRPL13, RSPO3, TBC1D31, GAS7, CCDC25, FN1, PRELP, HSD17B11, DUSP10,
NTPCR, IFNAR1, EVC2, TTC39C, HTRA4, MKRN2, SLC46A3, PSEN1, SMIM44, ZBTB38, CTSB, FOXO1, EIF4E3, MYO1D, FADS2, IFT74, TMEM184C, IL6ST, CTSO, CDKN2B, ELOVL5, HADH, PLEKHO2, TRIM22, MTSS1,
CCL19, CDX1, KRT1, VHL, HLA-E, PWWP3B, RAB20, GCNT1, JADE1, ITGA10, CLIC4, PMM2, ZNF517, ADD3, ZSCAN26, APOL1, RPS6, ADARB1, DRC4, ZNF280D, OSR1, RPL21, LBR, GBP1, SEMA4D,
IFNAR2, RPS25, TAF1C, LY75-CD302, CCDC57, RPL38, SLC19A1, PTPRD, ZNF527, IVD, PPP1CC, NPL, CDK17, NRP2, SFRP2, MYO3B, FGD3, PLAGL2, DHX58, RORA, IFIT3, LGALS9, VWCE, RNASE7, TRIM52,
ZBTB48, CTDSPL, MRAP, MOB3B, HNMT, TPT1, TRIM62, ACVRL1, TRIM47, CIPC, MOB3C, SLC25A28, PRKCH, SLCO3A1, POPDC1, C9orf85, VEGFD, SGCE, DUOXA1, PRPF39, NDRG1, FAM111A, PLSCR4, GPM6B, TBC1D1,
ACSS3, UBE2L6, PTPN11, TTC23, G3BP2, FAM162A, UTP23, ATP2B1, PSTPIP2, ZMYM4, MAP1LC3A, VWA8, HEBP1, TAF1D, MSX2, KIAA0319L, SEMA3F, DNAI4, XPR1, BIRC3, FOXP2, MAOB, LCLAT1, SEZ6, PCSK9,
FAM86B1, PSME1, CNTNAP1, RPL34, MAN2A1, FAM13A, RPL15, PGRMC2, PEDS1, DOCK4, ZNF37A, NUP42, ZNF451, ALPK1, GRIA1, MAP7, SLC30A1, TMTC1, ALDH6A1, CYP39A1, DIAPH2, ANGPTL4, PIGT, SPPL2A, RASL10B,
EFCAB7, IFI35, NAP1L5, TMEM254, MTMR1, ITGB8, BRINP2, SEC22B, IL34, SAMD4A, LRRC8D, PRICKLE2, CASP1, TBC1D2B, ATP5MC2, NPIPB3, PRKD1, GCA, ZNF430, ACO1, ZNF496, ACAD11, GLMN, ZNF721, ADGRB3,
PHF3, ZC3H11A, RAB25, PPFIBP2, IFNGR1, PIH1D1, STAT1, FYN, ZBTB24, TIMM9, DENND10, FAM167A, ADPRHL1, ARRDC2, PCSK6, ACKR4, SEC14L2, GUCY1A1, FGFR1, CASP8, STS, KREMEN1, ZNF550, BST2, LRRC38,
LPAR2, PUM2, ELOVL3, BTBD8, RELB, CEP57, HELZ2, ADAR, ABLIM3, TRIM14, UPF3B, ENTPD2, RBM6, ZC3H8, RPL18A, APOL3, PTGDS, EFEMP1, NBPF10, AKR1C1, NPAS2, TXNIP, ETNK1, CSTA, VCAM1,
LYRM7, PPAN-P2RY11, RPL37, TRIM16, PTGIR, CACNA1H, LACC1, CEPT1, SPG21, SVIL, HSPBAP1, S1PR2, MTUS1, ERCC6L2, DDR2, ECPAS, TSHZ2, BACC1, PIK3C2A, IFT81, SPG11, SAMHD1, RMND5A, THAP6, TRIM44,
IL10RB, DCP1B, CNOT2, PTGER4, ANKRD1, ADAM33, SLC18B1, GNPNAT1, HCAR2, TMEM67, IRF2, WDR36, TMEM45A, LRRK1, FABP3, BTN3A2, ZNFX1, ACSS2, SELENBP1, MBD6, NFRKB, DCN, SLC39A14, MMP19, PGRMC1,
OCEL1, HLTF, TNFRSF1B, SHFL, COL3A1, LRRC32, FAM120B, SLC11A2, PM20D2, LRIG1, EIF4A2, ACVR2A, TRIM56, IL20RB, CARD6, SUSD2, CEP290, IFITM3, COL27A1, GPR176, TPST1, CYP19A1, ASS1, PTPN12, PCGF5,
HS3ST3B1, RPS17, RPL7A, RHOQ, MUSK, BET1, C1orf115, RPS4Y1, BMP2K, ZMYND8, HERC5, AFF1, DNAJB4, CCL20, TWSG1, HLA-B, NFKB1, PHKA2, PPP4R4, STX17, ELOVL2, RPL31, TMEM229B, RRAS2, DLL1,
TXLNB, SUB1, HCAR3, CLXN, SUMO2, HSPA4L, SRPX, NUFIP2, ARB2A, ENTPD3, MAN1A1, GPX1, EBF4, KDR, ADCY4, ZC3H12C, NLRP4, NBR1, TMEM164, TNFAIP8, GRAMD2B, NT5C2, IFIT5, RPLP1, LRRK2,
DTX4, HIPK2, WDR75, SELENON, ANKUB1, NDN, PIK3C3, NEFL, IFI6, DZIP1, RAB13, INHBB, QTMAN, IL32, WSB1, MT1E, SIM1, IP6K3, RAB8B, UBE2V1, IL1R1, THEM4, LPAR1, CHAMP1, GRB10,
CDC42EP4, FAM193B, CIRSR, RNF157, THBS2, C5orf15, DPP4, TMEM165, KANSL3, EPB41L5, MCPH1, WSCD1, BBX, CCDC13, FMNL3, RIGI, POLR3GL, C1RL, TRIM35, PHKA1, RASL11B, CYB5A, ISOC1, FBXO44, HMG20A,
DDAH1, PPHLN1, KIF13B, INTS9, RTL10, TNFAIP2, TENT5B, HDAC9, MB21D2, SH3PXD2B, TGFBRAP1, LEPROT, ACVR1B, PIK3CB, UQCC1, BMPER, LAD1, GBE1, SAA4, AFAP1L1, RFFL, ABCC3, FGD4, GINM1, CFLAR,
MT1M, SYNGAP1, LIAS, GFPT2, AZIN2, SMIM10L2B, OSBPL8, ZNF133, CCBE1, TAF4B, ATF6, MTMR4, RPL32, TNFAIP6, FMOD, ZNF207, MAT2B, TUT7, STARD4, TPR, SNRNP48, SH3GL3, PAPOLA, NAP1L1, SLC25A36,
RPL11, PAPLN, CCDC14, POLR2M, SLC19A2, S1PR3, IFITM1, MTRF1, PPT1, ERAP2, SCAI, DCP2, HEXD, OAS2, IMPA2, FABP4, RPS7, IFT38, CREG1, COL6A1, RPS2, CLN5, VDR, RPLP0, FGF1,
CXCL10, SLC25A37, G2E3, CUL5, TTC39B, SRGN, GGT5, ZNF317, RPS27, DCAF8, SBNO2, CD46, PPARG, GYPC, IGDCC4, TMX1, CEBPB, PDZK1, ZNF691, CPA5, NPHP1, RPS6KA2, CYP27A1, STAP2, NIFK,
PPP4R3B, SMIM10, PTBP2, PAPPA, PTPN2, TMEM176B, SRI, ZNF253, KIF2A, ZNF367, PATZ1, RPL36, IFIH1, PRKAG2, C1S, GGT7, PABPC4, HSD17B4, HDAC7, PRKAA1, NECAB1, ZPBP2, MTERF1, RPL13A, APBA2,
RPL3, PDGFRA, C1QTNF6, CNIH4, FAM110B, TMBIM4, ANO3, ANP32B, SCARA3, NPTX2, ARMC2, THRB, EFHC1, JAM2, MLLT6, CD302, MKLN1, HDGFL3, ADM, DENND4A, TMEM109, SHC3, RAB11FIP2, ZNF431, MT1G,
SRSF6, TNFRSF10B, NAPB, BMP1, FBXL5, CIMAP1B, PLA2R1, IKZF5, IRF7, AQR, FBXO28, TNFSF10, CD5, TFDP2, TBC1D8B, SLC44A1, APOLD1, DUSP4, CYP51A1, IL13RA1, PDS5A, GSTK1, HLA-A, CLDN7, MYO1H,
IFI44, IKBKE, CYP2J2, SRY, GATAD1, USP49, ZFP36L2, IST1, ALG6, ANAPC16, GTF3C4, RPL23A, TAB2, B3GNT5, ACTR3B, LIMD1, CLNS1A, SLC10A7, UBE2E1, KIF27, ARID5B, SUGCT, PGF, RFX2, CGNL1,
MLLT3, MIMS2, AOX1, SOD2, ELF3, PARP12, RBM5, ZNF595, RPL39, NTN1, NCOA4, CPM, ITGAV, GPHN, CCDC102A, APCDD1, NFIA, ABCD4, PNPLA8, RSL1D1, DGKA, ZNF398, STEAP1, UBA7, ZNF462,
CDHR3, FIBIN, DSCAM, GAS1, NPY4R2, TRIM38, GNAI1, CH25H, CMPK1, FDX1, CCND2, SYNPO2, WNT10A, DENND2B, PLA2G4C, DENND11, TRIQK, TMEM170B, ZNF7, TMEM205, GDNF, GBP2, TGM2, CTSK, PHC2,
ZC3H12A, CEBPZ, NFE2L3, TCEANC2, NEDD1, GMIP, JAG1, ARHGEF25, SV2A, DPY19L4, ADIPOR2, NKAPD1, ZFP90, LMBR1, PABPC1, CZIB, MICALL2, SRRM2, UBL4B, CTSS, IGF2, THG1L, RPL12, BDH1, ZNF395,
MAML2, EIF4B, RPL28, ZNF189, RPSA2, MCTP1, CNBP, SERPINB12, EMP2, SNUPN, RIPK1, ETS2, TP53, CCNB1IP1, FLVCR1, PRKCSH, GSDMD, FAM199X, UBXN2A, CYP4V2, NSA2, RPS18, YTHDC2, AASDH, SH3BGRL,
RPS8, TMT1A, KDELR2, USP28, ZFAND3, OLFML1, SLC28A3, TG, ZNF24, ISG15, FAM135A, EED, ACSL1, HERC6, TGFBR2, TIMP4, ZSCAN21, SNX13, ST7L, OSBPL5, SMC5, ASTN1, TFAP2C, PPA1, DTWD1,
DDX60, IRX6, MAP4K3, RPS6KB1, CPXM2, RFTN2, HOXA3, RPLP2, ARL15, SCGB1D1, CSF1, PROC, KCTD9, KAT14, TRAM2, CLTCL1, NOVA1, PTK7, WDR35, SNX18, CST3, RPL6, UEVLD, MFF, DDI2,
NACA, DNAJB1, BBS5, MORF4L2, CP, IL1R2, C5orf22, SAMD9L, IFT80, MX1, C1QTNF1, TDO2, TRIL, ISG20, CCL2, SP5, CORIN, ANKRD35, BCL2L1, AGTRAP, YPEL2, AOC1, RPS15A, DDX60L, ZNF816,
PHF21A, MIA3, LTN1, ZBTB16, SAA2-SAA4, RPS24, PRKX, TMEM35B, ELOF1, TAPBPL, TTC12, PTPRG, DDIT4, ABI3BP, RAB29, IPO11, ZNF589, SPON1, SP100, AQP9, EIF2S3, PEX2, TMEM245, BATF2, PIKFYVE,
FCMR, TBCCD1, ZFP57, CFH, PLCH1, XPC, POLM, ABCA1, AP4E1, SELENOW, PTK2, SIX5, MASP1, PLCL2, REEP3, VAV3, RACK1, SLIT3, C5, PRR13, SLC22A23, NSMF, COL4A5, RFX7, PARN,
KRABD3, RPL4, WBP1L, BEST1, JCAD, ALDH3A2, SREBF1, BTN3A1, CCN4, TNS3, ABCA5, APH1B, CHKB, CNOT6L, PTGIS, PPP2R2C, UGCG, LPCAT3, STAT6, HPS3, GEMIN5, LRBA, CASP10, IFT172, ZC3HAV1,
TFPI, CYP26B1, SRSF11, CCNC, TRAM1, ACADSB, TM2D1, PLPP3, DDX18, CRLS1, USP46, CDKN2C, NXPE1, S100A14, ARL14EP, ERAP1, TMEM123, ZSCAN30, CEBPD

Down-regulated or lower (397):
SNX9, YIF1A, UAP1L1, CDR2L, GRID1, ATP6V0D1, KTN1, ITPK1, SERTAD2, CUL7, DPP9, KIAA1549, ATP6V1E1, CHST14, KIF7, TPM2, C12orf75, DPF3, MAT2A, PSMB7, PLEKHB2, TAFA5, LARP6, OSBPL10, CHPF2,
ITGB5, SLC25A39, FAM50A, WDR1, CHLSN, ARHGAP35, IGFBP3, EIF4H, LPCAT2, THBD, ELFN1, ARMC9, REXO2, MSX1, CADM1, PGAP6, ITGA11, DAPK3, ALDH2, C3orf52, VPS37B, SLC7A5, AMDHD2, YKT6, FOXQ1,
ARHGDIA, GSE1, RRBP1, GPC1, TUBA1A, MRPS6, SYNJ2, CYP27C1, SLC6A17, DAG1, SPRYD3, SULF1, ETF1, YIPF2, BDKRB1, RALY, MYO5A, BPGM, ARMCX2, ATP6V0C, SLC38A1, LAMP1, ARHGAP1, MEGF6, SLTM,
RLIM, P3H3, RIPK4, GALM, SACK1G, NRN1, MGAT5, GOLM2, KIAA1549L, E2F7, CNRIP1, ARPC1B, RASEF, GNAI2, PLXNB2, POTEF, CASTOR2, SPOCD1, PDLIM5, CALD1, TMEM200A, B3GALT5, PSD2, METRN, PITX1,
GREM2, SOX9, DCHS1, PINK1, TGFBI, EFS, SLC25A21, ABCC10, PCBP1, HTRA3, CD151, MYO10, RNF149, ARPC2, CEND1, CRELD2, LRPAP1, RAB1B, PLOD1, CHMP1B, SOX4, NME4, TYRO3, SLC3A2, INF2,
CALR, SUSD5, SLC35B2, SLC4A8, CHRM3, MAD1L1, FAT3, DACT3, PLEKHM2, MAPKAPK3, TPM4, MAP1B, SSBP4, SERINC5, DLX3, PRDX5, MAP3K3, SNX8, PPP1R14B, CCDC85A, RAB11FIP5, CLMP, CKAP4, TAGLN, NES,
PLEKHO1, ACTR1A, FLNA, NEK7, FOXK1, CXXC5, PLCB3, DYNC1H1, PTPRK, SERPINI1, FSCN1, ACTR2, CYGB, CLTA, MDGA1, DYNLL1, GLG1, KCNJ6, HMOX1, VEGFC, SSBP3, EXTL3, MARCKSL1, SMAD9, CDH2,
NME2, AKAP6, TBCB, MYL6, DIRAS1, SUMF1, KLF7, LDB2, CTXN1, HPCAL1, FST, UBA1, PAFAH1B3, RTN4, WSB2, ERP29, TSPAN13, FBN1, DDX41, SCFD2, AP1S1, EML1, ERRFI1, CERK, CAMK1,
ARMCX6, F2RL1, MMP16, ADAM19, OAF, MAFG, CUL4A, DDAH2, ITGA2, RORB, PRKCA, AHRR, GREM1, TES, NIBAN2, FRMD6, OLFML2B, NAGK, TSPAN4, GALNT2, ATOH8, TCF25, PKD1, FHL2, SSU72,
MYO9B, DOP1B, SPRY2, TMPRSS4, SLC7A11, DKK3, KRT19, SAMD11, GIPC1, KLC1, ITGB3, DYNC1LI1, GPR137B, PCDHGB4, DDR1, STK35, AP3D1, EIF6, VLDLR, SLC36A1, MAPK6, ABCB4, TRPC4, DGKG, MXRA5,
LMNB2, UCHL1, DBNL, GBA1, LZTS2, ATXN1, COPRS, NTSR1, KLHL21, EPHB1, VAT1, ANKH, SPHKAP, SMAD7, MGAT4B, PSMB6, HERC1, CCDC71L, TSPAN17, DIP2C, MICOS10-NBL1, FOXP1, CHCHD2, PPP1R14C, ANXA1,
SMAD6, CAP1, HRAS, APLP1, SEMA7A, ARMH4, PRRX1, FARP1, TRIOBP, ACBD3, CHPF, NCS1, ARVCF, ATP9A, CYTH2, DCBLD2, TUBB3, HOMER3, FLII, MPRIP, AP2M1, PENK, NR1D1, CDK2AP1, ATP6AP1,
PNMA1, ACTR3, ITGB1, PTPRA, KALRN, PLS3, MAP4K4, EPHB2, ARHGAP9, FBXW5, KCNC4, MFSD12, SOX8, SARS1, PER3, HSPBP1, EFHD2, PLOD3, BAG6, PGM2L1, FASTK, EXT1, PIP5K1C, CD276, PRKCSH,
FGFRL1, WDR45, GOLGA2, RHOA, TFAP2A, SHB, CALM1, CTSZ, CBR1, GARS1, BOK, SEC61A1, MAN1B1, TIPARP, STT3A, CAV2, SAMD4B, PMM1, GRAMD1C, SBF1, PXDN, ID4, RGS2, UNC5B, DBN1,
ABTB3, TGFB1, CCN3, SDC2, DHX38, RNASEH1, CEP170B, RIC8A, FMN2, ESYT1, AKIRIN2, PPP2R5B, GPAA1, COPG1, FZD8, MMP14, MEAK7, GOLGA3, MAPK12, NCAPG, SLC38A12, MYH9, CBR3, ACO2, LIMK1,
PSMC4, NAB2, CTNNA1, ATP8B2, PPP1R12A, ID2, BRIP1, MYO1E, RETREG2, CLIC1, CTTN, CRIM1, RASA4, LRATD1, FURIN, KCNN4, KCNMA1, SLC14A1, ATP6V0B, WEE1, MTCH1, ACTN4
